Organism: Homo sapiens
Source: Enrichr library LINCS L1000 Chem Pert
Set type: genes differentially expressed after treatment with a drug or compound
Resource: https://clue.io/

Up-regulated or higher (53):
ABI2, AGK, AGL, ALG12, ALG8, APIP, ARHGEF5, ARTN, ATAD2, ATP2A3, AURKA, BMERB1, C1orf54, CALU, CAPN10, CASP6, CBLL1, CCNA2, CEP104, CFAP68, CNTNAP2, COA1, CUL4B, CYP2C9, DUT,
EPS15, FBXO11, FRS2, GHITM, GLP1R, HCCS, HCFC2, HTRA2, INPP5D, IPPK, ITGA7, ITGB2, KBTBD11, KIAA0753, KLHL27, KRT4, LOC100505650, PRG4, PSG7, PSMA2, PSMA7, PTPRF, PWP1, SORBS3, SULT1E1,
SYNE2, TAX1BP1, ZNF91

Down-regulated or lower (67):
- ABCA4 (ATP binding cassette subfamily A member 4)
- ABHD2 (abhydrolase domain containing 2, acylglycerol lipase)
- ADGRB1 (adhesion G protein-coupled receptor B1)
- AGFG2 (ArfGAP with FG repeats 2)
- ALOX5 (arachidonate 5-lipoxygenase)
- ANKEF1 (ankyrin repeat and EF-hand domain containing 1)
- ANPEP (alanyl aminopeptidase, membrane)
- BAHD1 (bromo adjacent homology domain containing 1)
- BGN (biglycan)
- BZW1 (basic leucine zipper and W2 domains 1)
- C2 (complement C2)
- CA5B (carbonic anhydrase 5B)
- CASKIN2 (CASK interacting protein 2)
- CD24 (CD24 molecule)
- CEP290 (centrosomal protein 290)
- CHMP6 (charged multivesicular body protein 6)
- CHST3 (carbohydrate sulfotransferase 3)
- CLN3 (CLN3 lysosomal/endosomal transmembrane protein, battenin)
- CSRNP2 (cysteine and serine rich nuclear protein 2)
- CSRP2 (cysteine and glycine rich protein 2)
- CTBS (chitobiase)
- CTTN (cortactin)
- DHX29 (DExH-box helicase 29)
- DICER1 (dicer 1, ribonuclease III)
- DISC1 (DISC1 scaffold protein)
- DKC1 (dyskerin pseudouridine synthase 1)
- DPP6 (dipeptidyl peptidase like 6)
- DRC4 (dynein regulatory complex subunit 4)
- DSP (desmoplakin)
- EED (embryonic ectoderm development)
- ELK4 (ETS transcription factor ELK4)
- ELP5 (elongator acetyltransferase complex subunit 5)
- FBXO9 (F-box protein 9)
- FGFR2 (fibroblast growth factor receptor 2)
- FKBP4 (FKBP prolyl isomerase 4)
- FLJ42627 (uncharacterized LOC645644)
- FOXO1 (forkhead box O1)
- GART (phosphoribosylglycinamide formyltransferase, phosphoribosylglycinamide synthetase, phosphoribosylaminoimidazole synthetase)
- GATA1 (GATA binding protein 1)
- GDF10 (growth differentiation factor 10)
- GLB1L (galactosidase beta 1 like)
- GP2 (glycoprotein 2)
- GPX1 (glutathione peroxidase 1)
- GPX7 (glutathione peroxidase 7)
- HAP1 (huntingtin associated protein 1)
- HMGCS1 (3-hydroxy-3-methylglutaryl-CoA synthase 1)
- HNRNPL (heterogeneous nuclear ribonucleoprotein L)
- IFT122 (intraflagellar transport 122)
- IGF2R (insulin like growth factor 2 receptor)
- LAMP5 (lysosome associated membrane protein 5)
- LOC220594
- LPGAT1 (lysophosphatidylglycerol acyltransferase 1)
- MIIP (migration and invasion inhibitory protein)
- NOP14-AS1 (NOP14 antisense RNA 1)
- NPC1 (NPC intracellular cholesterol transporter 1)
- P4HA2 (prolyl 4-hydroxylase subunit alpha 2)
- PDGFRA (platelet derived growth factor receptor alpha)
- POLD4 (DNA polymerase delta 4, accessory subunit)
- PTN (pleiotrophin)
- RFX5 (regulatory factor X5)
- RRP8 (ribosomal RNA processing 8)
- SESN1 (sestrin 1)
- SPDL1 (spindle apparatus coiled-coil protein 1)
- TIMM9 (translocase of inner mitochondrial membrane 9)
- UBE2L6 (ubiquitin conjugating enzyme E2 L6)
- VAT1 (vesicle amine transport 1)
- WASHC3 (WASH complex subunit 3)

Set: CPC006 VCAP 6H-azd8055-10.0
